ZBTB43
Homo sapiens, CM4AI KOLF21J CRISPRi Gene Perturbation Atlas, Harmonizome

Up-regulated genes (204):
CLDN16, PLPP7, GBP6, MYADML2, SLC16A11, ATP5MC2, PIK3R1, NT5C1A, PTGS2, BOLL, TAS2R50, KRT222, GPR50, SLC5A1, SPEM1, UNC45B, ZNF20, ETNK1, PRB2, URGCP, TCN2, ACKR3, PCDHGA2, CACNG2, ABCA4,
CXCR5, HECTD3, FUBP1, PTCRA, FUBP3, P2RX3, ZBP1, FAM221B, DRD2, MC4R, TPH1, GJA5, SNAI2, PACRG, HBZ, CYP4A11, FBXO33, LTN1, CAVIN1, PSD2, MBD2, DRGX, CCT8, ORMDL3, GREP1,
PECAM1, COX6A2, TMPRSS11F, CPEB2, CD28, ASTL, CYP26B1, ETV3L, ZNF408, TIMM13, VMO1, PWWP3B, GADL1, SPINK9, CLDN22, ASB15, THAP6, BCAS1, TDO2, RNF138, PCDHAC1, UTS2R, RTN4RL1, CLIC5, ZNF587,
TCP11, SLC22A9, KLK11, PLAAT2, ITGA10, C2orf78, SULT2B1, P2RX2, ACD, LVRN, SPRR2F, NPIPB7, SLC38A8, ADGRF5, RUMY3, CEP350, FAM153A, SIRPB2, TRPV5, LRRC2, DMBX1, GIPC3, ARHGAP29, C9orf72, CABP4,
PDIA2, PCDHGA9, NRG1, GALNT5, SMIM17, CMC1, LOC124909439, IRAG2, BLNK, IL17C, MSANTD5, MRPL13, HNRNPA0, IL1R2, PRODH2, PKD2L1, LITAFD, S100B, RTN4, CLEC9A, LRRC7, PCED1B, CPLX2, EOMES, TSPYL6,
ACE2, ULK1, CST4, GNG5B, PSME3, FAM90A12, FADS3, NRN1, GRAP, GGN, WFDC8, GJA9, AKR1C2, ATP13A4, NPY2R, CELA2A, PSKH1, ABCB11, TAS1R1, BFSP2, PCDH12, EDN2, NOS2, CDC50B, SLC46A3,
SLC51B, CTHRC1, GJD2, NLRP3, ALDH1A1, DGKA, SLC25A22, MLANA, B3GLCT, CKM, TTLL8, MRPL57, CPB2, ZNF202, S100Z, SIX6, LMNTD1, TTC16, FAM76B, UGT3A1, NOX1, MID2, SNRK, SPX, DNAH2,
CLIP4, KLHL1, FOXS1, PARP1, CEBPA, CYP2C19, LDLRAD1, CTSW, IGFALS, WNT10B, POTEJ, RAB36, USP5, BRDT, SLC35G6, ITGB2, ZPLD1, ASCL2, MEIOB, ART4, TNFRSF13B, SCARA5, PSPN, H4C12, RBM15,
PIWIL2, STEAP4, ZIC5, GAD1
